# STX17

Organism: Homo sapiens
Source: CM4AI KOLF21J CRISPRi Gene Perturbation Atlas, Harmonizome

Up-regulated genes (265):
SVOPL, SLC26A9, HBG2, MARVELD2, ZNF804A, CLIC3, CIST1, EPS8L1, TTC23, ZBED6, STMND1, POF1B, CWH43, NHLRC4, PDILT, XKRX, TMEM187, FOXL1, KIF4B, CTDSPL, CXCL1, KCNN4, BAIAP3, OPRK1, ZNF561,
NTN5, REG4, ELAVL4, TSLIG3B, BARHL2, TMEM217, OLIG3, CLK2, HAUS4, RNF39, CSRP3, CCR3, WAPL, SLC25A45, SLC22A8, NYX, SYT5, MAG, FKBP10, TPSB2, NUTM2G, PPP1R10, OR2AJ1, PSMD3, TECTB,
HTR3C, ALKAL1, HSD3B2, FMOD, ANKRD2, TEX35, FAM3A, PLIN1, FOXG1, GRIN3A, FCGR2A, FGFBP1, BLOC1S3, NOP10, SACK1A, ACKR5, NOP53, ZNF582, MYH10, SATB2, MYO7A, DCAF12L2, H3C6, VWC2L, CPSF7,
TMPRSS3, TEX101, GLYATL1, IL26, HS3ST6, GRP, PCDHB3, TCP11, PTGDS, TM4SF20, CLDN2, GLRA2, SPATA22, FSTL3, AWAT1, CXCL14, HSD17B6, EXOC3L1, PRPF40A, ICAM5, ZPLD1, TMEM168, MAGED2, RUNX1T1, CHADL,
CFAP54, TAS2R5, RSPH10B2, OR52I2, TMEM184A, SMIM38, C2orf80, C9, SERPINB3, FAM9B, CLNK, METTL21C, OR2A42, ZBED4, CD86, IP6K3, SETD2, LAPTM5, PTPRC, FOXD1, ROPN1, ADGRE3, SYT15, WWTR1, BNIP5,
MEIG1, OR2J3, RSPH1, NPFFR1, HCCS, ASDURF, CORIN, CAPN8, ENTPD4, SLC4A8, SLC17A8, FAM114A2, BFSP2, GPR151, CNTNAP4, CCN6, TBX22, PRDM8, ORM1, TRAPPC3, BSPH1, RDH8, CFAP97D1, ATPSCKMT, KRT86,
DDX25, TLR1, HECTD2, WAS, TCN1, IDUA, RNF24, TSGA13, RAPSN, U2AF1L4, LRG1, MAGED4, OR2AG1, ANKRD24, SMARCB1, GK3, ACY3, ERAP2, RPE65, USH1G, MAP7D1, LDB3, DHH, PTPRT, GOLGA6A,
LIPC, TOMM20L, KRT15, PPBP, TMSB15B, TASOR2, RDH16, KCNJ9, TRIM74, CHN1, MKLN1, NXPE4, ANKK1, SMIM45, GLOD5, NSUN3, NOX3, UTS2R, LOC124909439, RAMAC, MMP10, RAPH1, HAS1, PTPA, INSL3,
CD22, MAN2B1, ERVV-1, AJM1, VPS28, SHCBP1L, GPD1, MTTP, TDO2, USP17L7, TTC16, TSKS, UPF3B, OC90, CCDC190, SLC35E1, CFHR4, WDR87, LIMS3, NEU4, PKDREJ, PEAR1, LAMB4, ITGB2, MIOX,
GAPDHS, CDHR5, LAIR2, TNFRSF19, IFNK, HTR6, LYZL2, LST1, ACSS2, CWC27, GPRC5A, SLCO1B3, FOSB, HOMER2, CHD6, SERPINB5, CYP26A1, RHCG, TBX20, TRIM10, TPRG1L, ZNF648, NKX6-2, NIPAL3, SLC16A11,
CD3E, P2RX1, HBZ, CHRNB3, PTGR1, HPGD, PRXL2B, UCP3, ADRB3, FAM240C, SCN2B, CLSTN3, NUP62CL, DNAAF8, MYH8
